# CPC006 NCIH2073 6H-BRD-K41859756-10.0

Organism: Homo sapiens
Source: Enrichr library LINCS L1000 Chem Pert
Set type: genes differentially expressed after treatment with a drug or compound
Resource: https://clue.io/

Up-regulated or higher (94):
AAGAB, ABCC2, ABHD2, ADH5, AGPAT5, APRT, ARHGDIA, ARID5A, ASPN, ASRGL1, ATG4B, ATP11B, ATP2B2, ATP6V1E1, BSPRY, BTF3P11, C2CD5, C5, CCDC144A, CCL25, CD55, CDHR1, CEP104, CIB2, CLN5,
CNOT8, COQ8A, CPED1, CROCC, CRTAP, CSHL1, DDR2, DICER1, DMRT1, DYNC1LI2, EPN2, FAM234B, FBXL12, FRS3, FSCN1, FZD1, GDI2, GNRHR, GOSR1, GPD2, GPX3, GRID2, GRM4, H3C11, HINT1,
HSP90B1, IGFBP1, INF2, ITGA2, JUN, MEAK7, MELK, MOG, MYO1F, NREP, NRSN2, NRTN, NRXN2, OR10J1, PDK3, PHGDH, PKLR, PLS1, PLSCR2, PPP1R14B, PPP2R5D, PRKAG2, PTK2B, REEP4, RFX1,
RIMS2, RPL18, SLC29A1, SLC30A10, SNCA, SOX11, SPPL2B, TAPBPL, TPM1, UBE3B, UCP3, WBP1L, WNT7A, WSB2, XK, YJU2, ZNF586, ZNF787, ZNHIT3

Down-regulated or lower (58):
ADA, ADK, ADRA1A, ALPL, AMDHD2, ARID5B, ARL6IP4, ASAP2, ATP2A3, BAHCC1, BBIP1, BBS4, BZW1, C2orf68, C2orf72, CACTIN, CARMIL1, CCL5, CCND3, CD40, CD47, CDC27, COPB2, CREM, CTTN,
CYP4F11, DDR1, DNAH6, DSP, DYRK1B, EFR3B, EIF4EBP1, ELK4, FDFT1, FGA, GCAT, GOLGB1, HIP1R, IGFALS, IL16, ITGB3, LSM14A, MFNG, MTCL1, NR2F6, NR3C1, NR3C2, PNLIPRP2, PRKAR1B, PROS1,
PSMD9, RAC2, RAE1, RARB, SCAND1, SMAD3, SPAG7, XBP1
